Organism: Homo sapiens
Source: Enrichr library L1000 Kinase and GPCR Perturbations
Set type: genes differentially expressed after knockdown, knockout, mutation or overexpression of the named gene
Resource: https://clue.io/

Up-regulated or higher (300):
TMOD2 GAPDHS ID2B METTL13 SLC7A10 THRA PMFBP1 VN1R1 AMELX DNAJC16 SEMA4F MRPS18C KCNB2 C2CD3 ZNF493 RHCE ZNF343 SPATA1 MYO7A ST3GAL5 NUDT13 SETDB1 IFT22 ZIC4 FAM163A
LRRC23 FRMD4A DDAH1 ACVR2B TCF12 RPS13 SOX12 FGD1 RND2 LCOR NOL10 AAMDC HNF4G KLF8 MEGF8 SPICE1 THNSL1 XYLB FAM149B1 LOC157627 ATP6V1G2 MYT1 ADAM22 WRNIP1 RPL37
P3H3 SCN8A PDZD7 RPS10 NOS1AP CHAT ZFY RSF1 MC1R ANO2 SPATA31F2P MAGIX NHEJ1 GUCY1A2 GRM1 RORB TMCO6 TCP11L1 PLOD3 TNR RPS6 TEX15 DENND5B HTR2A SYF2
NUP133 APOE N4BP2L1 CABYR ERI3 FOXH1 GPATCH4 IQCH PPP4R4 ANKRD36BP2 KCNAB3 PCBD1 SLC28A2 PHF20L1 AARS1 BBS10 ZNF355P MED9 CRYGB DOC2A ZNF696 HSPA1A C3orf18 PTH1R ACSBG2
CPLANE1 MS4A5 PLEKHG6 ALK MMACHC NDUFV1 SMG6 KDM4A ZNF780B DCAF8 AKAP3 NSD3 NHERF4 TMEM120B MAP3K12 RPS17 ELP6 PFKFB2 MGAT5 OR7C1 CDC42BPA RNF32 CTIF MLLT10 MCF2L2
SLC4A10 KXD1 AP3B2 BTN2A3P CYP2C19 HEXA-AS1 TMEM183A TMEM151B MUTYH TBC1D22B HLA-DRB4 PAX3 ZNF391 KCNJ14 CADPS PSMD4 PHLPP1 RPL39L ZNF440 FAM86C1P EDA MMP24 LYRM9 TSBP1 INPP5B
FER1L4 NPHP1 TRPM1 DNAJC28 ZBTB39 CACNA1B LOC100130741 PPARA USP21 TESMIN MECOM ZNF460 SNRNP200 CEP250 HADH CPVL GLB1L SYN2 RPL24 LOC100507284 GYPE AP3M2 SPACA1 TLL2 SAYSD1
S100A5 EIF3F DTX2P1-UPK3BP1-PMS2P11 SLCO1A2 KLHL12 VGLL4 GPR75 DBT SF3A3 GPX5 CST8 LOC284244 RHEB EMSY TLX2 RPL7 RPS14 KCND1 ANK2 TEX41 ATP10A OR2B6 SLIT3 MPP2 LOC441204
TLN2 METTL2B KCNIP2 LOC100130331 NOS3 KIF26B NSUN7 SLC2A11 ULK4 ZNF3 EHHADH MTHFD2 ANKRD26 SZT2 CBLB TIAM2 DPYSL4 KCNK15 ANKMY1 RBM6 SIRT5 PPRC1 MASP1 GRIN2C GRIK1
OR3A3 TBC1D2B BABAM2 GSG1 IBTK ENOX1 LINC00339 SLC68A1 PODXL2 RGS7 ME3 PHOX2A MMP27 KCNJ1 KRT75 RXRB CCDC144A DKFZP547G183 IRS4 MTMR7 MCF2 FAM168A PNPLA2 TLL1 TTTY2
PRICKLE3 ERC2-IT1 CLOCK TNN LCMT2 ALDH1L1 EYA3 CCDC30 WDTC1 TAF5L LRRN2 KIAA0408 GNRH1 TP53I11 SIK2 WASHC5 ZNF225 MUC1 CBFA2T2 TRPC7 PATZ1 DMC1 IGKV1D-8 MYBBP1A TBX1
EN2 NR2E1 ZNF250 CEP164 PPEF2 CYP4A22 PSG1 IFNA2 DCAF4 MTNR1B WIPF2 FAM224A LINC00837 FAM13C RBMY2FP CHRNB4 DYRK3 DHRS12 ELAC1 TBR1 MKS1 LOC257152 WDR70 DAB1 NHLH2

Down-regulated or lower (300):
ABO, ACOX3, ACSM1, ACTG1, ADAMTS8, ADARB1, ADCY10, ADGB, ADGRF1, ADPRH, ADRB1, AHI1, AKAP8L, ALOX12B, ALOXE3, AMELY, ANKLE2, AP4E1, AP4S1, ARHGAP28, ARMC8, ASB4, ASB7, ASIC4, ATAD5,
ATP1B4, ATP6V0A2, AURKA, AVL9, BCL2L10, BID, BUB1, C13ORF41, C14ORF56, CAPN6, CCDC86, CCND3, CCR8, CCT8L2, CD320, CDK13, CDK7, CDS1, CENPE, CENPM, CHAF1A, CHRNA4, CLCN1, CLDN11, CLDN14,
CNTNAP3B, CORO7, CRHR2, CRYGA, CRYGC, CYLD, CYP2A13, DAPK3, DCAF13, DCTN3, DDX19A, DKFZP434A062, DNAJA3, DNM1L, DPF1, EEF1A1, EIF2B2, ELK4, EMC9, EPB41L4A, EPO, EPX, ERAL1, ERBB2, ESS2,
EXOG, F2RL3, FAF2, FAM66D, FBXW10B, FKBP15, FLJ20712, FOXE3, FOXL1, FUT7, GABARAPL3, GCNT4, GFOD2, GGA2, GIT2, GJA9, GNA11, GNAT1, GP5, GP6, GPC1, GPR107, GPR135, GPR25, GPR32,
GPR45, GPR68, GRIK4, GRIP2, GSTCD, GTSE1, H1-6, HARS1, HCG26, HJURP, HMOX2, HRH4, HSPA8, HTR5A, HTR7P1, HTT, IFNA1, IGHA1, IKBKG, IL21, IL33R, ITGB3, ITSN2, JAK3, KCNC2,
KHDC4, KNOP1, KPLCE, KRT83, LAMB4, LIMD1, LINC01587, LOC220077, LRP10, LRP5L, LRTM1, MAGEC3, MAP6D1, MAPRE3, MATN1, MATN4, MCAT, MCM3, MED27, MKRN7P, MRPS2, MYF6, MYH8, MYL10, MYO10,
MYO3A, MYOG, N4BP2L2-IT2, NAGLU, NCAPD3, NCAPG, NCAPG2, NCOA3, NEIL3, NGDN, NKX3-1, NOSIP, NPY6RP, NSDHL, NTN3, NUP188, NUP205, NUP50, OAZ3, OR3A2, P2RX2, P2RY1, PARD6B, PART1, PAX9,
PCMT1, PDE4D, PDGFB, PDK3, PEX3, PFKFB4, PGM5, PI15, PITX3, PLA2G15, PLA2G3, PLEKHA2, POMT1, POPDC2, POU3F1, PPIA, PPIAL4A, PPP1R2, PPP1R7, PREX2, PRKAA2, PROC, PRRG2, PRX, PSKH1,
PSMD5, PSME2, PSORS1C2, PTPN21, PTPRJ, PTPRK, PVT1, PWP1, PXN, QPCTL, RBBP9, RFC1, RGR, RGS14, RNGTT, RPA1, RPL21, RPL23A, RPL30, RPLP0, RPS15A, RPS19, RPS23, RSPH6A, RUNX2,
RXFP3, S100A6, SARDH, SBF1, SBSPON, SCARB2, SCN5A, SCN7A, SEMA6C, SERPINA10, SFRP5, SGCA, SIGLEC7, SIGLEC8, SLC12A4, SLC25A17, SLC25A30, SLC2A8, SLC6A7, SLC9A3, SLC9A5, SMPD1, SNPH, SNTB1, SNTB2,
SNX1, SP3P, SPDEF, SQSTM1, SSTR1, ST3GAL4, STK38, STUB1, SUPT20H, TADA3, TBC1D29P, TBX10, TBX4, TBX5, TDRD1, TEDAR, TES, TEX13A, THPO, TMCO1, TMEM121, TMEM209, TMSB10, TNXB, TOX4,
TP53AIP1, TRADD, TRBC2, TRBV10-2, TREX2, TRIM14, TRIM26, TRPC6, TTC38, TUBB7P, TULP1, UBA6, UBASH3A, UBE2K, UBE3B, UGDH, VAPB, WWC2, XCR1, XIAP, ZAP70, ZC3HAV1, ZNF174, ZNF671, ZZEF1

Gene set: LRRK2 knockdown 96h HT29
